MGS916 Murine age72wk heart apoE deficient v WT GSE25765
Mus musculus, Enrichr library SysMyo Muscle Gene Sets

Study: GSE25765
Set type: genes differentially expressed in disease samples or models against controls
Resource: http://sys-myo.rhcloud.com/

Down-regulated or lower (55):
Acacb, Acss1, Adcy6, Ak1, Apoe, Atp1a2, Bcam, Bex1, Ca14, Casq1, Ctdnep1, Cyfip2, Dbp, Ddit4, Depp1, Dhrs7c, Dlst, Fxr2, Hhatl, Itga7, Kcnh2, Klf15, Klf2, Lamb2, Map1lc3a,
Map7d1, Mcf2l, Mfn2, Myo18a, Myom2, Mypn, Ndrg4, Ndufb11, Noct, Obscn, Pdk2, Per1, Phlda1, Pim3, Popdc2, Prkaca, Rtn2, Sesn1, Shld1, Slc25a33, Slc25a34, Sorcs2, Stard8, Tesc, Tmem35a,
Tmx1, Tnnt1, Trp53inp2, Tuba4a, Usp2
